Gene set: Integral Oncogene-Induced Multinucleation Arrest GSE70668 1
Species: Homo sapiens
Database: Enrichr library RNAseq Automatic GEO Signatures Human
Study: GSE70668
Set type: genes differentially expressed between conditions of a GEO RNA-seq study

Up-regulated or higher (250):
PAQR5, CNOT12, RNF187, WLS, ARL6, FZD8, TBXAS1, TMEM156, OAF, MSX1, NOP10, DCBLD2, SPRY2, PTPRE, GPR137B, SMIM3, TNFAIP6, MRPS6, KCNN2, IDS, MAP9, DNAAF4, TSPAN13, PRKG2, JMJD6,
DUSP18, OTUB2, NUMB, STC1, WIPI1, RAB3A, POPDC3, F2RL1, FZD1, DUSP6, ZNF365, RGS2, H2BC12, IL13RA2, MAPK13, S100A13, SDCCAG8, AKAP12, SYT7, CFAP36, PRRX1, LPCAT4, FLYWCH1, NR4A3, ISG20,
DIRC3, ALK, TFPI2, SH2B3, FIBIN, ANO3, TPST1, CDKN2B, GEM, RAB9A, H2AC6, SLC14A1, GK, C1GALT1, MMP1, PGAP4, PHKA1, SASH1, TNFSF15, RGS20, FNDC4, WWTR1, FRMD5, DCC, UBTD1,
PDCD6, FABP5, FAM131A, RHOJ, HTR7, RGL1, ITPKA, SLC9A7, THEMIS2, BLOC1S2, SLC2A3, SLC6A15, UCHL3, ANGPTL4, B3GALT5, ZNF521, SH3BP5, DHX32, BAIAP2, EGR3, ARLN, BHLHE40, RARG, MCL1, RHBDF1,
CASP4, ARSG, NPAS2, SYTL5, LRFN5, MCTP1, BIVM, SH3KBP1, FAM187A, H2BC5, SERPINB2, TRIB2, SRSF8, PPP1R16A, DCSTAMP, ANK3, TMEM26, WBP2, MLLT11, IER3, CD163L1, EMP1, PROCR, RPS6KA3, FRMD4A,
IL31RA, NOL4L, ETV1, ABITRAM, IL1B, POLD4, MPHOSPH6, TRNP1, PLK3, ST3GAL5, GDF15, SNED1, ARMC9, TWIST2, RNF128, HMGA1, GABRA2, HPCAL1, FAM89A, TRAPPC5, SLC20A1, COL10A1, WNT7B, LPXN, RUNX2,
DOCK4, EPHX4, SETBP1, L3MBTL3, FBXL21P, PCDH9, GRK5, DACH1, TIGAR, MAP3K12, DOCK6, ANGPT2, ANKRD42, SRXN1, PRSS3, PRKACB, CNIH3, NDNF, CHN1, ARHGAP24, SERTAD1, SAT1, PFDN2, PDZD2, CFAP298,
EGR1, GLRX, CHST2, NTSR1, LRATD1, APRT, PIK3CB, VEGFA, GPR68, ARRDC4, SRPX, PRSS22, PDLIM4, MRPL36, DUSP4, CORO2B, LRATD2, GLRX2, HTR1B, SCUBE3, PREX1, ERCC1, CHST11, SHC3, SPRED2,
HIVEP3, CEMIP2, GFPT2, RAC2, ARHGAP6, KDM5C, DNALI1, RPLP0P2, EHD3, TSC22D1, ARHGAP18, TNFRSF10D, CEND1, ADGRA3, EREG, B3GALT1, PITPNC1, IFNWP19, ABTB3, ATP6V1F, DPCD, MPG, CSRNP1, S100A16, HS3ST3B1,
TRPA1, CST4, PFKFB4, MMP16, ABRACL, RTKN, SAMD5, CLBA1, ANKH, AGAP3, MYEOV, LAMA4, EYA4, MAML3, CARD19, NEIL2, CST3, TAGLN3, PHLDA2, WDR54, METTL9, KCTD15, HSPE1, SLC16A6, SLC7A7

Down-regulated or lower (250):
HMGB2, MFGE8, CACNG4, ARL6IP6, GABBR2, ACTG2, TBC1D4, EID3, MTCL2, PKDCC, CDKN3, UHRF1, SAPCD2, CDH11, LMO7, SCARF2, COL15A1, EZR, ATL3, MYLK, NLGN1, PODN, STMN1, MCM5, CLIC4,
PTN, SORT1, TAGLN, SH3RF2, LZTS1, MYO1C, CSRP2, AXL, ALCAM, FOSL1, ATAD2, MYEF2, TK1, ARHGEF10, SMC2, TEK, PM20D2, IPO5, IL32, LMNB1, ARNT2, HSPB6, FRMD6, EPB41L2, ANKRD13A,
TRAF1, PRC1, PLCE1, RELN, CDH4, PHLDB2, MYBL2, MYBL1, ERLIN1, SCMH1, GRAMD1B, IQGAP3, CDKN1B, JADE1, CHST3, POLA1, BDKRB1, ATP8B1, SLC16A2, TMCO4, LGMN, LOX, KANK1, PKD1P6, CCDC80,
GEN1, SULF1, TRIM6, VCL, HEG1, PTPRJ, SDC3, CALU, CSF1, MCM2, P3H2, CDCA7L, ANXA3, DIPK1A, MCM6, CCDC85C, LRRCC1, SYNC, DCN, WDR76, GALNT15, MXRA8, ADARB1, GJC1, C1QL1,
XYLT1, SUSD5, ACTA2, MCM10, EZH2, TMEM109, GRAMD2B, ZFPM2, CALD1, HSPG2, PTPRM, MDK, APOLD1, PKN3, ANO1, MGLL, MYOF, CKB, PEAR1, LCLAT1, OPTN, ELOVL2, GALNT5, IGFBP7, PLCB1,
C1S, POLE, KIRREL3, CMAHP, ATP8B3, CSRP1, SLC8A1, RTL3, DOCK2, BST1, HHIP, KIF17, FKBP9, IMPA2, ARHGAP11B, FSTL1, PDCD1LG2, BRIP1, MEGF6, NID1, CDK6, C1QTNF2, POGLUT3, FAM13B, NRK,
DHFR, TMEM255B, MEX3B, BOK, CCN1, TYMS, GLIPR2, EFEMP1, E2F8, FZD2, IGFBP3, TRABD2A, PKP4, TRIO, ZNF367, CCDC85B, NEXN, KNTC1, DIAPH3, MYH9, PARD3B, GAS6, LIMD2, MCM3, NEGR1,
TRIM59, NUCKS1, FSTL3, KCNQ5, VANGL1, SCN5A, APCDD1, LRRC15, SLC7A2, LOXL1, THY1, PKMYT1, LPAR1, ARPIN, NSD2, PHTF2, SCML2, PALLD, BCL2, EFEMP2, KCTD20, CKAP2, CEP55, CDCA7, LRRC8D,
NTN4, PTGFR, DAG1, CUEDC1, RECK, PHF19, RFC1, LIN7A, SELENOM, CRIM1, ADAM12, KIF20A, FLNA, RCAN1, HACD1, ATP10A, CSDC2, PXMP2, PRR11, LIMS2, VSTM4, FOXN3, FOSL2, RDX, ATP2B4,
TBC1D2, GPR176, SNCAIP, STAT5A, SLC44A2, TSEN15, CEMIP, CNN1, GFRA1, TEAD4, WWC1, LUM, ABCC3, DUT, DIP2C, GAB2, PIEZO1, PER3, PAWR, NAV2, MSH6, CXCL12, FAT1, LMOD1, CDH2
